Organism: Mus musculus
Source: Enrichr library RNAseq Automatic GEO Signatures Mouse
Set type: genes differentially expressed between conditions of a GEO RNA-seq study

Up-regulated or higher (250):
Cep89, Ubl3, Sco1, Mtmr10, Clock, Rnf14, Tgfbi, Mrps30, Lonrf3, Gm8494, Rnd3, Etv5, Ube2n-ps1, Ankmy2, Dock7, Cyp1a1, Vps37b, Tesc, Pnpt1, Nsun2, Krr1, Cyp4f17, Traf6, Vps50, Csgalnact1,
Ptp4a2, Lyar, Ola1, Baz1a, Cog6, Crebbp, Asb6, Sf3a3, Map3k7, Zc3h15, Gtf2h1, Asap1, Acot9, Rasal2, Xpa, Ccdc14, Pbrm1, Drosha, Rnf121, Ddx3x, Ssb, Kcnj12, Serpine2, Cep83, Fndc3b,
Asah1, Slc66a1, Cpeb2, Vta1, Bdnf, Bltp3b, Elapor1, Mak16, Trmt6, Actr3, Ints6, Spred1, Ipo5, Hmgcr, Gm6500, Ccn2, Trmt10c, Uba6, Clasp2, Epc1, Pus7l, Pwp1, Zdhhc2, Mycbp2, Shb,
Ccnk, Drc8, Angpt1, Rchy1, Atp6v1c1, Gm11434, Ccdc34, Gm11821, Nedd4, Ankrd1, Brd9, Kif3a, Nup54, Phldb2, Wdr41, Lyrm1, Usp16, 1700071K01Rik, Lin7c, Mrps9, Alcam, Tmx2, Topors, Gm14681, Pabir2,
Gm12715, Gm17383, Hspa9, Cxcl1, Tsc2, Eif2b3, Dync1li1, Picalm, Ipo11, Pdss1, Plscr4, Gm15238, Cyb5rl, Gfm1, Pik3r3, Antxr1, Magohb, Scaf11, AF529169, Polr3g, Gm13669, Ripk2, Fth1, Npas2, Rpap3,
Arap2, Matr3-ps2, Stat1, Naa15, Nectin3, Fermt1, Utp15, Ppan, Nipal1, Cep78, Ppa1, Gm10110, Cep43, RP23-157N11.6, Nr4a1, Gm13332, Rtraf, Ivns1abp, Gpatch1, Pigl, Gm14314, Fign, Ran, Gclc, Eri1,
Dnajc3, Ttf1, Prmt1, Tuba4a, Gm15967, B4galt5, Ctdspl, Chordc1, Dock10, Fancl, Fap, Sec24d, Slc36a4, Snx14, Grik2, Sox1, Gm11581, Slit2, Nfil3, Ptpn21, Utp25, Cox6c2, Il5ra, Bmp2k, Sacs,
Gm37348, Cdh2, Stim2, Matr3, Prep, Snapc1, Mfn1, Patl1, Tcp1-ps1, Polr3c, Ccn3, Eif2s1, Ttc1, Syncrip, Cul2, Rnf2, Ferry3, Pwwp2a, Slco4a1, Ube2t, Scyl2, Zfp40, Gm9278, Clcn4, Hacd2,
Gask1a, Gm14935, Qtrt2, Gm4887, Xpo4, Nek6, Ppih, Mrps2, Mcur1, Sh3glb1, Nsmaf, Med27, Ccnyl1, Psmd6, Ppid, Tuba1b, Gm12734, Trmt1l, Tmeff1, Utp20, Tmtc3, Zhx1, Ipo7, Lactb, Isy1,
Nr4a2, Bms1, Ppp1ccb, Ndufaf6, Heatr5b, Ahr, Crot, Adm, Gm15429, Hus1, Tdp2, Brix1, Clpb, Lrrc49, Gtf3a, Gm18913, Itgav, Kctd5, Wdr75, Gm5576, Gm21742, Rspo3, Nucb2, Manba, Nbas

Down-regulated or lower (250):
Acnat1, Dennd11, Col4a5, Pkdcc, Gm7488, Arfgap3, Wasf3, Khnyn, Mpp1, Glul, Rbl2, Mau2, Pcmtd2, Coro6, Hr, Eml2, Mapk4, Mknk2, Lzts2, Drd4, Ppard, Acads, Mllt6, Gdpd5, Cdk5rap3,
Pex11b, 2610021A01Rik, Moap1, Cic, Stac2, Ca10, GM20721, Pak4, Itm2b, Asf1b, Rtn4ip1, Col11a2, Pdgfra, Tcea1-ps1, Casp9, S100a16, Gm8048, Commd2, Irf2bpl, Sgsm3, Ppp1r9b, Fastk, Lrp3, Ipcef1, Gm10654,
Rnaset2b, Zfp12, Gm17748, Dnmt3a, Tfap2c, Tssk6, Ube2g2, Cul9, Rab5b, Pygo2, Kif18b, Lrrc56, Tut1, P4ha2, Klhdc3, Bahcc1, Nenf, Tmem135, Foxc2, Tmem129, Gm8534, Ift25, Bmf, Gm16331, Isca2,
Amd2, Timm17b, Ccdc116, Rasl10b, Abcd1, Hmgn2, Ptn, Tmem107, Tsc22d4, C1rl, Rras, Rgl2, Fbxl16, Zdhhc24, Pfkl, Cryl1, Gm6263, Scd3, Ccn5, Pkig, Rnf150, Pcdhb16, Eny2, Foxd3, Slc12a3,
Orai3, Mylk, Ctif, Tcf19, Atoh8, Gm20521, Mri1, Selenbp1, Rapgef3, Mvb12a, Zfp740, Srgap3, Smpd1, Dhrs3, Mst1r, Ddit4, Gm128, RP23-61O11.11, H2ac13, Pccb, Foxo4, Rab1b, Snn, Gm18599, Myl6b,
Olfml1, Ywhaq-ps2, E2f2, Gm5405, Eno3, Lancl1, H2-T27, Reep2, Spire2, Pyroxd2, Phf1, Plekhh3, Tlcd1, Marchf9, Ech1, Ppp1r13l, Gm29808, Calcoco1, Dnajc27, Bud23, Zfp580, Cdkn1c, Kmt5c, Accs, Cers4,
Gchfr, Spata24, Zcchc3, Pgs1, Rmdn3, Emc9, A930035D04Rik, Fbxo31, Rps11-ps4, Bcl7a, Wdr45, GM17349, Kcnmb4, Eif4a3, Mylip, Pskh1, Cdc42bpg, Lemd2, Zxda, Fkbp8, Cited4, Synpo, Kmt2b, Gm6195, Col9a3,
Sema4f, Srebf1, Tbc1d24, Chtf8, Pdk2, Gpi1, Trabd, Mettl23, Cercam, Evi5l, Gabarapl1, Zc3h10, Ankrd2, Lpar4, Zbtb4, Rplp0, Dgat1, Fxr2, Plxna3, Ctdsp2, Avil, Ajm1, Foxf1, Ier5l, Nudt3,
Zfp428, Mtcl2, GM17374, Cdh12, Pitpnm1, Gm5263, Aip, Gm5540, Obsl1, Rab26, Gm5587, Jph1, Wdtc1, Qsox1, Mrc2, Rab13, Rpl15, Dip2c, Sepsecs, Tk2, Dmpk, Phlda3, H3c6, Pcbp4, Tmem59,
Gm9726, Ckb, Thap3, Fam171a2, Pde3a, Rpl7-ps9, Uqcc5, Gm13080, Dbndd2, Pim2, Nudt12, Gapdh, Gigyf1, Arhgef17, Tmed4, Socs3, Pcx, Tjap1, Gm15211, Gm2522, P4htm, Sh3bp5, Safb, Llgl1, Hspg2

Gene set: Prediction Pig Leg1S Hepg2 GSE145329 2
Study: GSE145329
